Entrectinib_NCI-H23
Homo sapiens, Harmonizome dataset Tahoe Therapeutics Tahoe 100M Perturbation Atlas

Entrectinib perturbation in NCI-H23 cell line (Tahoe Therapeutics)

Set type: drug perturbation
Association: gene-drug perturbation associations by differential expression of gene following drug perturbation
Measurement: gene expression by RNA-seq

Increased expression (100):
AKAP12, THSD4, ITPR2, YBX3, GRAMD1B, MCL1, SCD, ERRFI1, DOCK5, EGR1, TXNRD1, OSMR, TRIO, SEMA3C, KPNA4, SLC2A3, ITGA2, TANC2, RAD51B, PHLDA1, IMMP2L, FMNL2, ATP11A, MYH9, PHLDB2,
STC1, TM4SF1, MTHFD1L, AFF3, MDGA2, ITGB1, GBE1, SMAD3, EGFR, PDE4D, RIMS2, SLC4A7, MACF1, HIVEP2, RNF213, ANO6, EIF2AK2, ELL2, HMGA2, PTPN12, EIF4G3, IGF1R, SRRM2, EXOC4, CSGALNACT1,
PYGL, ATXN1, ACTN1, RUNX1, CLTC, RERE, MMP12, TCIM, BASP1, AKT3, NTSR1, POTEF, SFPQ, ADAR, FTH1, MKI67, KLF7, PRKCE, ZSWIM6, MSN, PITPNC1, CALM2, TRIP12, ASAP1, HERC4,
SMURF2, SLC38A2, BNIP3L, DST, LOXL2, TBC1D5, RPL3, PARP14, SUPT3H, NABP1, CENPF, EPAS1, PRPF8, TTC28, CALD1, SHB, SHANK2, KCNMA1, LRRFIP1, SDK1, PDLIM5, ZBTB20, IGF2, SVIL, PFKP

Decreased expression (100):
- HSPA5 (heat shock protein family A (Hsp70) member 5)
- HSP90B1 (heat shock protein 90 beta family member 1)
- PTMA (prothymosin alpha)
- GAPDH (glyceraldehyde-3-phosphate dehydrogenase)
- TMSB10 (thymosin beta 10)
- RPS8 (ribosomal protein S8)
- RPLP1 (ribosomal protein lateral stalk subunit P1)
- RPL23 (ribosomal protein L23)
- RPS21 (ribosomal protein S21)
- RPLP0 (ribosomal protein lateral stalk subunit P0)
- RPL35A (ribosomal protein L35a)
- GOLGA4 (golgin A4)
- OGA (O-GlcNAcase)
- MORF4L2 (mortality factor 4 like 2)
- NAP1L1 (nucleosome assembly protein 1 like 1)
- EIF1 (eukaryotic translation initiation factor 1)
- RPL12 (ribosomal protein L12)
- RPS29 (ribosomal protein S29)
- GFPT1 (glutamine--fructose-6-phosphate transaminase 1)
- NPM1 (nucleophosmin 1)
- RPL34 (ribosomal protein L34)
- GARS1 (glycyl-tRNA synthetase 1)
- RPS19 (ribosomal protein S19)
- CANX (calnexin)
- PDIA4 (protein disulfide isomerase family A member 4)
- GNAS (GNAS complex locus)
- KDM3A (lysine demethylase 3A)
- RPL26 (ribosomal protein L26)
- CALR (calreticulin)
- RPL37A (ribosomal protein L37a)
- RPL5 (ribosomal protein L5)
- UBE2H (ubiquitin conjugating enzyme E2 H)
- WSB1 (WD repeat and SOCS box containing 1)
- RPL19 (ribosomal protein L19)
- RPS25 (ribosomal protein S25)
- RSF1 (remodeling and spacing factor 1)
- TNPO1 (transportin 1)
- COPB2 (coat protein complex I subunit beta 2)
- TAX1BP1 (Tax1 binding protein 1)
- RPL36 (ribosomal protein L36)
- HNRNPA2B1 (heterogeneous nuclear ribonucleoprotein A2/B1)
- LDHB (lactate dehydrogenase B)
- ZFR (zinc finger RNA binding protein)
- RPS16 (ribosomal protein S16)
- RPS24 (ribosomal protein S24)
- RPS12 (ribosomal protein S12)
- RPS15 (ribosomal protein S15)
- RPL37 (ribosomal protein L37)
- RPS17 (ribosomal protein S17)
- RPS27A (ribosomal protein S27a)
- CAMTA1 (calmodulin binding transcription activator 1)
- PDIA6 (protein disulfide isomerase family A member 6)
- YBX1 (Y-box binding protein 1)
- SRP54 (signal recognition particle 54)
- LMAN1 (lectin, mannose binding 1)
- SEPTIN7 (septin 7)
- RPS20 (ribosomal protein S20)
- HSP90AA1 (heat shock protein 90 alpha family class A member 1)
- KPNB1 (karyopherin subunit beta 1)
- PPFIA1 (PPFI scaffold protein A1)
- ARPC2 (actin related protein 2/3 complex subunit 2)
- RPS10 (ribosomal protein S10)
- XPO1 (exportin 1)
- HSP90AB1 (heat shock protein 90 alpha family class B member 1)
- CAMKMT (calmodulin-lysine N-methyltransferase)
- RPL13A (ribosomal protein L13a)
- PREPL (prolyl endopeptidase like)
- P4HB (prolyl 4-hydroxylase subunit beta)
- OLA1 (Obg like ATPase 1)
- HNRNPD (heterogeneous nuclear ribonucleoprotein D)
- RPS3 (ribosomal protein S3)
- NUFIP2 (nuclear FMR1 interacting protein 2)
- WDR45B (WD repeat domain 45B)
- FBXO11 (F-box protein 11)
- RPL38 (ribosomal protein L38)
- RPS6 (ribosomal protein S6)
- EIF2AK3 (eukaryotic translation initiation factor 2 alpha kinase 3)
- UHMK1 (U2AF homology motif kinase 1)
- RPS27 (ribosomal protein S27)
- TRPC4AP (transient receptor potential cation channel subfamily C member 4 associated protein)
- SMCHD1 (structural maintenance of chromosomes flexible hinge domain containing 1)
- ACBD3 (acyl-CoA binding domain containing 3)
- PHIP (PHIP subunit of CUL4-Ring ligase complex)
- AHCYL1 (adenosylhomocysteinase like 1)
- GSTP1 (glutathione S-transferase pi 1)
- MYL12B (myosin light chain 12B)
- MARCHF6 (membrane associated ring-CH-type finger 6)
- UBE2K (ubiquitin conjugating enzyme E2 K)
- ATP5F1B (ATP synthase F1 subunit beta)
- RPL35 (ribosomal protein L35)
- RBL1 (RB transcriptional corepressor like 1)
- RPLP2 (ribosomal protein lateral stalk subunit P2)
- RPS11 (ribosomal protein S11)
- FTL (ferritin light chain)
- EIF2S2 (eukaryotic translation initiation factor 2 subunit beta)
- RAB1A (RAB1A, member RAS oncogene family)
- S100A9 (S100 calcium binding protein A9)
- SRP72 (signal recognition particle 72)
- ELF2 (E74 like ETS transcription factor 2)
- NACA (nascent polypeptide associated complex subunit alpha)
